# BRD-K88868628_-666_HT29_6.0_h_10.0_um

Organism: Homo sapiens
Source: Harmonizome dataset LINCS L1000 CMAP Signatures of Differentially Expressed Genes for Small Molecules
Set type: small molecule perturbation
Association: gene-small molecule associations by differential expression of gene following small molecule perturbation
Measurement: gene expression by L1000 assay

Increased expression (31):
- ACKR3 (atypical chemokine receptor 3)
- ATF3 (activating transcription factor 3)
- CD36 (CD36 molecule (CD36 blood group))
- CD9 (CD9 molecule)
- CES1 (carboxylesterase 1)
- CFD (complement factor D)
- CHI3L1 (chitinase 3 like 1)
- COL1A2 (collagen type I alpha 2 chain)
- CYBB (cytochrome b-245 beta chain)
- DLK1 (delta like non-canonical Notch ligand 1)
- EMP1 (epithelial membrane protein 1)
- FHL1 (four and a half LIM domains 1)
- FN1 (fibronectin 1)
- GAL (galanin and GMAP prepropeptide)
- HLA-DQA1 (major histocompatibility complex, class II, DQ alpha 1)
- HYOU1 (hypoxia up-regulated 1)
- IGFBP5 (insulin like growth factor binding protein 5)
- KRT19 (keratin 19)
- KYNU (kynureninase)
- MAFF (MAF bZIP transcription factor F)
- MB (myoglobin)
- NOVA1 (NOVA alternative splicing regulator 1)
- PEG10 (paternally expressed 10)
- PRKAR2B (protein kinase cAMP-dependent type II regulatory subunit beta)
- RTN2 (reticulon 2)
- S100A8 (S100 calcium binding protein A8)
- SEMA3C (semaphorin 3C)
- SNN (stannin)
- TMEM45A (transmembrane protein 45A)
- TNNT1 (troponin T1, slow skeletal type)
- WNT5A (Wnt family member 5A)

Decreased expression (18):
- 1060P11.3
- CAPZB (capping actin protein of muscle Z-line subunit beta)
- CD320 (CD320 molecule)
- CDH11 (cadherin 11)
- CYP1B1 (cytochrome P450 family 1 subfamily B member 1)
- FABP5 (fatty acid binding protein 5)
- FAT1 (FAT atypical cadherin 1)
- HSPA2 (heat shock protein family A (Hsp70) member 2)
- LGALS3BP (galectin 3 binding protein)
- MCOLN1 (mucolipin TRP cation channel 1)
- NFIB (nuclear factor I B)
- PCDH9 (protocadherin 9)
- PEBP1 (phosphatidylethanolamine binding protein 1)
- RGS2 (regulator of G protein signaling 2)
- SPTBN1 (spectrin beta, non-erythrocytic 1)
- TM4SF1 (transmembrane 4 L six family member 1)
- TXNIP (thioredoxin interacting protein)
- VPS28 (VPS28 subunit of ESCRT-I)
